CPD001 MCF7 24H-thioguanosine-10.0
Homo sapiens, Enrichr library LINCS L1000 Chem Pert

Set type: genes differentially expressed after treatment with a drug or compound
Resource: https://clue.io/

Up-regulated or higher (65):
AAK1, AASS, ACO2, ADCYAP1, ALDH3A2, AMACR, APBA1, APBB1, ARHGEF10, ARSD, BHLHE40, BNC2, CACNG4, CACNG5, CALM1, CEP76, CPD, CPSF6, CREB1, CYLD, CYP1A2, DDB1, DDB2, DDX31, DICER1,
DNAJB4, DNM1L, DNTTIP2, EFNB2, ELAC2, ETV2, FDFT1, FOXC2, GREM2, HNF4G, IFT122, INHBE, JPT2, KERA, LIG3, LRRC14, MBNL1, NOX4, NPAS1, NRXN3, PNMA2, POLR1HASP, PTK2B, PTMA, REG1CP,
SH3BP5, SIGLEC8, TBC1D1, TPI1, UBQLN2, ULK2, ZNF839, ZNF84, ZNF93, ZNHIT1, ZNRF4, ZP2, ZPBP, ZRSR2, ZWINT

Down-regulated or lower (151):
HAMP, ZNF132, OXCT1, EIF4G1, MYL9, ADAM5, CDK16, DBN1, H2AZ2, DLX4, CES3, GABBR1, ITGB4, FAM120A, H2BC5, PSME2, COL4A6, ASB1, CBFA2T2, ANXA3, HROB, TFDP1, CDK2, ACTR5, DNPH1,
BTN3A1, FLJ11292, STAT5B, GPM6A, CDC14A, FXYD3, ALOX12, FGF18, ABR, COASY, ARMC8, EIF4EBP1, NSUN6, GPD2, CLDN9, GNAS, AHCYL2, ATP6V1D, ARL1, AMD1, ADCY1, GMIP, AMZ2, GNB3, ANKHD1,
IKBKE, FBRS, ABCC8, CALCRL, DHX34, CACFD1, ADSS2, LAGE3, DNAJC4, DNAJC9, CENPA, ALOX12B, ACOT7, FERMT2, GAS7, DSP, ASB8, GPX7, ADI1, CIZ1, ADM, APOE, C2CD2, DEGS1, ACOT13,
CYP2D6, CIC, ABCC6, GJB5, CASP10, GPR25, GRK3, ZC2HC1C, H2AC8, FGFR2, LSR, AP4S1, EED, DYNLL1, MAPKAPK5, WIPF2, RRS1, ABHD5, ADAM22, ARHGEF10, ANKRD27, GTPBP4, GUCY1A2, ATP2A3, CDH18,
AFM, CHD3, APAF1, DPY19L2P2, ARHGEF40, ELK4, BAHD1, STK25, ADGRB1, ATM, RPN1, CD47, ARHGDIB, SACK1E, GPATCH3, COL5A1, TIMM17B, ALDH3B1, PTPRC, ACTB, DAXX, CDH6, AMH, GTF2A1, PIN1,
ARRB2, ALOX5, FRAT2, ABRAXAS2, CDKL3, IL27RA, DNAJA2, CDKL5, DUSP3, APPBP2, ELMO1, GFI1B, GTF2H5, CD84, CD86, IL1B, COA1, GK, PRB1, RETREG2, ATP5MJ, DCAKD, BMAL1, ABCD1, CLTA,
FRAT1
